SCH-58261
Homo sapiens, Enrichr library LINCS L1000 Chem Pert Consensus Sigs

Set type: genes differentially expressed after treatment with a drug or compound
Resource: https://maayanlab.cloud/sigcom-lincs/#/Download

Up-regulated or higher (243):
ABCB6, ABCF1, ABHD4, ACADVL, ACTC1, ADCY7, ADD2, ADGRG2, AHNAK2, AK1, AKR1B10, AKR1C1, AKR1C2, AKR1C3, ALAS1, ALDH1A1, ALDH3A1, ALDH3A2, ALOX5AP, AMACR, AMIGO2, ANKRD10, APOC1, ARPC5L, ATP1B1,
B4GALT3, BAD, BAG3, BAMBI, BASP1, BIN1, BLVRB, BPGM, BYSL, CA12, CBS, CCND3, CCR1, CCR2, CCS, CD14, CD320, CD36, CDC25B, CDC34, CDK19, CEBPB, CENPE, CENPT, CES1,
CHAC1, CHCHD3, CHI3L1, CKM, CLIC3, CLU, CRCT1, CRY1, CRYAB, CSK, CST1, CTH, CTSD, CTSL, CX3CR1, CYP1B1, CYP26B1, CYTH4, DNAJA3, DNAJB1, DNTTIP2, DSG3, DUSP5, DUSP7, E2F2,
EHBP1L1, ELOVL5, EMP1, EMP3, EPHB3, FASTKD5, FCER1G, FIS1, FKBP11, FLOT1, FUT1, G6PD, GABBR1, GCLC, GCLM, GEM, GJA1, GLA, GPX2, GRAMD4, GSTA4, GSTP1, GULP1, GZMB, HMGCS1,
HMOX1, HOPX, HPGD, HSPA1A, HSPA6, HSPB8, ID2, IER5, IFI30, IFRD1, IGF2R, IGHMBP2, IL2RB, IMPA2, IRAK1, IRS2, ITGB2, JMJD6, KANK1, KCNE4, KDM5D, KDM7A, KEAP1, KRT14, KRT6A,
LAT2, LEF1, LGALS8, LMNA, LMO4, LRP8, MAFB, MAPK6, MAPK9, MAPKAPK2, ME1, MED13, MLLT11, MLPH, MMP7, MTCL1, MYL1, NADK, NAMPT, NAPA, NAV3, NDUFV1, NKX3-1, NOTCH1, NQO2,
NRCAM, NSFL1C, NUDT11, ODC1, OPN3, P3H2, PDGFA, PDLIM5, PGD, PHLDA2, PIM1, PIR, PLAAT3, PLIN2, PMP22, PPFIA1, PPP1R15A, PRDX1, PRF1, PTGDS, PTK2B, PTN, PTP4A3, RAB5IF, RABAC1,
RAP1GAP, RAP2B, REXO2, RNASE1, RND3, RNF19B, RUNX3, RXRA, S100A11, S100A8, S100A9, SACM1L, SCGB1D2, SCGB2A2, SEL1L3, SERPINB2, SERPINI1, SFN, SFTPB, SKP2, SLC1A3, SLC20A1, SLC2A1, SLC2A6, SLC3A2,
SLC4A2, SLC5A6, SLC6A8, SLC7A1, SLC7A11, SLC7A5, SLN, SMAD7, SNAP25, SNRNP70, SNRPB, SPINK2, SPON2, SQSTM1, STK25, STK38, STUB1, TALDO1, TDO2, TGM3, TIMP4, TLR4, TMEM158, TMEM176B, TNC,
TPST2, TRIB2, TRIM16, TRIP6, TSKU, TUBB2A, TXNRD1, TYMP, UBE2S, UBE3C, UBR4, UGDH, UPP1, VLDLR, VSNL1, WT1, ZBTB24, ZNF589

Down-regulated or lower (244):
A2M, ABAT, ABHD10, ACTA2, ADD3, ADGRG6, ADIRF, AHCY, AKAP12, ALCAM, ALDH1A3, ALDH5A1, ALDH6A1, ANXA3, AP3S1, AREG, ARL3, ARMCX1, ARMCX2, ARNT2, ASAP1, ATP5MC2, ATP8B1, BBX, BCAS1,
CA2, CAMK2N1, CASP2, CAST, CCN2, CCNB1IP1, CCNE2, CCNG1, CD40, CD74, CEACAM6, CEACAM8, CEMIP, CEP57, CETN2, CIAO3, CIRBP, CLC, CLDN8, CLEC11A, COL11A1, COMMD8, COX7B, CPD, CPE,
CRBN, CRIP1, CSGALNACT1, CUL4B, CXCL12, CYBRD1, DAZAP2, DECR1, DEFA4, DENND2D, DEPTOR, DERA, DHRS2, DKK3, DLK1, EAPP, EBAG9, EIF2S3, EIF5A, ENPP4, EPCAM, ERAP1, ESD, ESRP1, ESRP2,
EVI2A, EXOC5, F2RL1, F5, FABP4, FAM171A1, FBXO21, FGFR3, FHL1, FKBP5, FNTA, FZD6, GALNT12, GCA, GNAS, GNG7, GNPTAB, GOLGA8A, GRAMD1C, GRAMD2B, GRB7, GSN, GSTM3, HACD3, HBB,
HERC6, HHEX, HLA-DRB1, HSBP1, HSD11B2, HSD17B11, HSPG2, ICAM1, IDH2, IFI16, IFI44, IFIT1, IFITM3, IFT52, IL1R1, IL1R2, IL6ST, ISG15, ITGA2, ITM2C, JPT2, JUP, KCNJ16, KLF9, KLHL9,
KRT19, LANCL1, LEPROT, LIMK2, LIPT1, LITAF, LMAN1, LOX, LXN, LY75, MAF, MAGT1, MAN1A1, MARCKSL1, MECOM, MGAM, MLF1, MPC1, MPO, MRPL15, MRPL40, MT1F, MYO5C, NAB1, NCAM1,
NDN, NFATC3, NME5, NPTX2, NUDT21, NUTF2, OLFM4, OSMR, PABPC3, PADI2, PAK1, PCLO, PDCD4, PDE8A, PDP1, PEG10, PEG3, PIGP, PIK3IP1, PJA2, PLAT, PLAU, PLEKHA1, PLEKHB1, PLLP,
PLN, POLR2I, POU4F1, PPP2R3C, PRAME, PRCP, PRDX3, PRG2, PRKACB, PRSS21, PSME1, PXMP2, RAB4A, RARRES1, RBM3, RCN2, RELN, RFC5, RGCC, RGS10, RIPK2, ROBO1, RPS27L, RPS6KA2, RXYLT1,
S100P, SCAMP1, SCARB2, SCUBE2, SCYL2, SDC2, SELL, SESN1, SGCE, SH3BGRL, SHTN1, SKAP2, SLC25A14, SMARCA1, SORL1, SP100, SPARC, SPINT2, STK39, TF, TFPI, TFPI2, TGFA, TGFBR2, TGIF2,
TIMP3, TMEM243, TNFAIP3, TWSG1, TXNIP, TYRP1, UBE2E3, UFL1, UGT2B28, UXT, VAMP8, VEZF1, VPS35, WFDC1, XPNPEP1, ZBTB16, ZFAND1, ZMYND11, ZNF652
